Set: HEXIM1
Organism: Homo sapiens
Source: Harmonizome dataset CM4AI KOLF21J CRISPRi Gene Perturbation Atlas
Set type: gene perturbation
Association: gene-gene perturbation associations by differential expression of gene A following perturbation of gene B
Measurement: gene expression by RNA-seq
hexamethylene bis-acetamide inducible 1. Expression of this gene is induced by hexamethylene-bis-acetamide in vascular smooth muscle cells. This gene has no introns. [provided by RefSeq, Jul 2008] (NCBI Entrez Gene Database, 10614)

Increased expression (242):
MEP1A, UGT1A1, RAX, DGAT2L6, PNMA5, CCNB3, PDZD9, CCL5, CD300A, GPR26, ZNF189, ZFP57, CYP2E1, KLHL35, HNF4A, GPR4, ZNF285, CD5, SELPLG, DNAJC5B, ASB15, CHRNG, ALOX15, C11orf86, TRIM72,
FAM221B, ABCA4, STAP1, CCDC87, ST8SIA4, PFKFB1, METTL21C, FXYD2, CD3D, MMRN1, OR6B3, KLLN, ZAP70, UBE2S, GCKR, LGI3, SHE, MMP20, FAM216B, ATOH7, CORO6, MYO1A, TSHZ1, CLEC2A, FPR2,
SPMIP1, RAG2, ST6GALNAC2, GPX5, ADGRG7, AMY1A, SPATA31C2, PAPOLB, TSPAN8, AATF, HTR3C, C3AR1, MT4, SPEGNB, SPAAR, IQCN, CATSPERZ, BNIP5, SEPTIN11, CCN3, CCDC9B, STYXL2, DGLUCY, LTB, OR10AG1,
ABHD15, C1orf162, C10orf67, C3orf80, CLIP2, OR7C1, NRF1, CFAP99, FAM90A11, OR2A5, ISM2, IL5, NHLRC4, BLNK, GLIPR1L2, S100G, PRR4, MYOC, FAM186A, C1QTNF9, HSPB6, MIP, ADGRG1, TAS2R30, IRGM,
CTXN2, FGR, PDCD1, SLC17A8, KCNF1, ZC3H12D, ANKRD33, NUTM2F, SP100, CRHBP, EPX, OR14J1, CD28, ZNF214, RGS4, POTEF, PXT1, UTS2B, CHRNA6, ARG1, POU2AF1, CGB7, TLR10, NIPAL4, TRIM55,
FAM163A, LRRIQ3, EHF, EFCAB9, ABCB11, PPP1R14C, CLC, A3GALT2, PCDHGB2, MBOAT4, GABRD, STARD5, CFP, KCNA2, CCNA1, PARP15, WNT4, CDC20B, PPP1R3C, MSLN, TMPRSS13, WNT2, SLX1A, MMP12, SYT5,
KCNK15, GGN, ASCL1, NLRP5, TMEM255A, KCNH3, TSKS, ASAH2, ITPKA, RASA4, OR11G2, LRRC74B, LMAN1L, NPAS4, MMP3, TRPM5, SERPINB2, SLC51B, GPR146, NASP, WSCD2, COL9A2, MAP7D2, CPNE5, GTF3C6,
KLHL2, SIPA1L1, GALNT10, ACO1, SCLT1, AGTR1, FMNL2, RPL11, AMPD1, BTLA, EGFR, MSRB3, POMC, VWA3A, OPHN1, UGT3A2, INPP1, GRAMD1B, SOX10, AMFR, ISG15, PRTG, ZNF486, SLC25A11, CMC4,
AIPL1, ROR1, ANKRD13C, PHIP, TNFSF11, PRSS12, MMADHC, COPS7A, APELA, ROBO2, KDR, AGGF1, PKN2, S1PR3, S100A4, SLC7A3, PLA2G4A, TRIM71, TRIM68, PPP1R14A, BTG1, RYR2, ADCK2, TLN2, IL17RE,
TSLIG2, FYN, OMG, SLC39A11, GPR156, VPS33A, HAPSTR1, RABEP1, UGGT1, KIAA0825, CHRNB1, CASP8AP2, TIAL1, RAI14, CDH2, UNC50, FAT3

Decreased expression (122):
SRP19 BMP1 CD38 XPC DENND11 APBB3 ZNF524 GABRE BCL6B SEMA5A SPESP1 LBP KCNMB1 RXYLT1 FZD7 TRNP1 SH3RF3 PSTPIP1 PIK3C2G TNN IL4I1 ZMYND15 MAGED4 FABP12 MAGIX
HYAL3 POTEJ FGF16 APOA1 EIF3CL LAMP3 CHAD B3GALT2 FAM110D GJB3 AKTIP STARD6 CLIC2 EVPLL CDK20 IDI2 HCLS1 ORM2 ANGPTL8 SPACA9 SLC25A34 BHLHA15 KCNA5 PLPP4 CXCR2
ZNF500 H3C12 TLE2 VANGL2 AMY2B LINGO3 MRPL15 COX6B2 CRKL BCL2L13 FBXO48 RHBG CRTAP TCL1B FHIP2B ANAPC7 LSM5 PGS1 MCF2 NOX3 DNAH17 C2orf15 BET1L COL5A3 THSD7B
GORASP1 CRIP3 FNBP1 GTPBP4 CST3 H4C9 TEX15 PIP5K1B HMGN1 KRABD3 ECRG4 COPA CCDC25 EIF4E FA2H C20orf96 TNFRSF10C LCN2 NAGLU ARPC1B FAM3A ENTPD1 UGCG ZNF446 SOX3
AR IQSEC3 TENT5C HEXIM1 B3GALNT2 PPP1R17 SLC6A8 RNFT2 SMG9 RMI2 ICA1 TBC1D13 PAXBP1 CLMB COL6A2 RILP RC3H1 NUCKS1 TMEM141 TMEM140 NEURL1B NPLOC4
